# convolamine-7230

Organism: Homo sapiens
Source: Harmonizome dataset CMAP Signatures of Differentially Expressed Genes for Small Molecules
Set type: small molecule perturbation
Association: gene-small molecule associations by differential expression of gene following small molecule perturbation
Measurement: gene expression by microarray

Increased expression (100):
ABCA1 ADRA1A AKAP6 AKR1C2 ALDH4A1 APBA2 APLP1 APOBEC3C APOC4 AQP3 ARMCX4 ASIC2 ATXN2L B3GALT4 BAG4 BBS9 BMP6 CASP10 CHST2 CLCA2 CLCN7 CNNM1 CORT CPA1 CPN2
CRKL CSF1R DCAF1 DLK2 DNAJA4 DOK5 DRD2 DTNA ELAC2 ERCC2 FAABTP FGF4 FLJ11292 GGA3 GIT2 GLYR1 GNB1L GRK4 GSN H6PD HBB HERC6 HOXB2 HYAL3 IDUA
IL27RA IL5RA ITGA10 ITPK1 JPT2 LAMP1 LSM14B LUZP1 MC2R MGC12488 MNDA MPP3 NAAA NCOA2 NEURL1 NFATC1 NIPAL2 NPPB PAX5 PCM1 PHF7 PRSS16 PSD3 PTGDS PTGES
PTPN11 PTPRA RANBP3 REEP2 SAP30 SCGB2A2 SCN10A SERHL2 SOCS6 SRC STK3 SYT5 TDRD3 TMEM212 TMT1A TRA2A TRAF3IP3 TRIM3 TTBK2 WDTC1 WSCD1 YY2 ZFTRAF1 ZNF222 ZNF286A

Decreased expression (99):
ABLIM3, ALG12, ALKBH4, ARHGAP45, ARHGEF10L, AXIN1, AZI2, BACE1, BCORL1, BFSP1, BRPF1, C6orf47, CAMTA1, CAMTA2, CASZ1, CDC25A, CDK20, CDR2L, CEP85, CFAP69, CLCF1, CRLF1, DENND4A, DNAL4, DSPP,
DUSP2, ELOVL4, F3, FAAH, FBXO2, FKBP10, GLB1L2, GPX2, GSTA4, H1-3, IKZF5, IL4R, IRAK4, KLHL25, KREMEN2, KYAT1, LHX1, LY6D, LZTFL1, MAFB, MANEA, MAPKBP1, MAST3, MB, MCOLN1,
MICAL1, MINDY3, MSX1, MUC3A, MXD3, NBAS, NECAP2, NFE2L3, NLRX1, NRSN2, NUP62CL, OR7E156P, PARD6A, PCDHGB5, PIM2, PLD2, PLD3, PPP4R3B, PTDSS2, RAD54L2, RHPN1-AS1, RNASEL, SH2B3, SLC9A1, SNORA21,
SPINK4, STAG3L1, STARD3, TET3, TMEM53, TNK1, TOM1, TRAF6, TRAIP, TRIM5, TSPAN15, TTC23, UBXN6, VASH2, VCPIP1, WDR70, XRCC3, XYLT2, ZBTB48, ZNF205, ZNF250, ZNF274, ZNF552, ZNF574
